Organism: Homo sapiens
Source: Harmonizome dataset DeepCoverMOA Drug Mechanisms of Action
Set type: drug perturbation
Association: gene-small molecule associations by differential expression of gene following small molecule perturbation
Measurement: protein expression by mass spectrometry

High expression (99):
C15orf61, HERC3, CCN3, CGRRF1, GGT7, TTLL4, ANGPTL4, ANKRD20A4P, DALRD3, NAV2, PLA2G12A, TRAPPC5, MSLN, DENND2B, BORCS5, MRAS, PCSK6, TMEM175, PCOLCE2, MIER3, RELT, DET1, DENND4B, PLEKHA3, CNTROB,
CRIP1, VRK1, FBXW5, PITX1, COQ4, GIN1, SET, PARPBP, MED10, JPT1, CHSY3, VMP1, XRCC2, SLC25A36, APBA3, ZFPM1, AUNIP, ATG4A, SMAD1, KCNAB2, ZNF658, DHRSX, FAM110C, ZBTB3, TFAP2C,
CDKN1C, CDPF1, TFDP2, NHEJ1, BRCA2, PIM3, SYNE4, NKD2, RNF187, KLHL21, TEDC2, GJB3, DYRK2, ZNF799, ZCCHC10, RPUSD1, CCPG1, ABCD4, SPRED2, EIF5A2, PRKCH, ZNF451, RIPK4, HPS1, THBS2,
ZNF175, OSGIN1, FNIP1, SLC25A26, FOSB, MAPKBP1, PRSS23, SPIN2B, CFD, ZNF707, KDF1, CARHSP1, COMMD9, RAB30, CRTC3, MRPL50, CDX2, DCLRE1A, SNX15, LRR1, PKHD1, GREB1L, DUSP5, DNAJB5

Low expression (100):
SLC29A2, POF1B, AZGP1, RNF145, CCDC90B, ZG16B, TIGD2, ATE1, GFOD1, PKNOX1, SYT7, PLEKHG6, TMEM64, ZNF516, ANKRD10, PLXNB1, IGFN1, COL14A1, GMCL2, GLRX, PRDM16, ZNF623, PARD6A, P4HA1, RPGR,
DPY30, SYNPO, KLHL17, MYBPC1, RGL3, RPE, PLCB1, NEU3, NHLRC3, NOL3, ONECUT3, GATA6, CASZ1, BTN2A1, MFSD6, CCDC102A, CILP2, SNAP91, ZDHHC2, BRF2, MAP2K5, PIP, LCP1, TMEM179B, LZTS1,
LRP10, C7orf25, SNX29, GATA2, KDELR2, OSBPL7, PLEKHA6, AMPD1, ARG2, TOMM5, EEIG1, IQCE, DNAH6, CENPT, MIDN, KSR2, CASP9, TTC9, DNAH1, CCNY, OBSL1, ZNF444, WSB1, KMT2E, TAPT1,
NAXD, IFT22, FZD7, RUSC2, LAMA3, APOBEC3G, CRAT, NECTIN1, PUDP, ABCF1, CCNQ, BAHCC1, MDP1, NDFIP2, ATP6V0A1, PRKD3, ST6GAL1, BRK1, NCKAP5L, ING4, MMGT1, LRRC8B, ATXN7L3B, GUK1, FMNL1

Gene list: S107
Link: https://pubchem.ncbi.nlm.nih.gov/compound/24763624
